Organism: Homo sapiens
Source: Enrichr library LINCS L1000 Chem Pert
Set type: genes differentially expressed after treatment with a drug or compound
Resource: https://clue.io/

Up-regulated or higher (80):
- DDX4 (DEAD-box helicase 4)
- XRCC4 (X-ray repair cross complementing 4)
- DNMT1 (DNA methyltransferase 1)
- CLU (clusterin)
- HSPG2 (heparan sulfate proteoglycan 2)
- PWP1 (PWP1 homolog, endonuclein)
- IDUA (alpha-L-iduronidase)
- DYNLT3 (dynein light chain Tctex-type 3)
- DICER1 (dicer 1, ribonuclease III)
- DLGAP4 (DLG associated protein 4)
- ABR (ABR activator of RhoGEF and GTPase)
- YME1L1 (YME1 like 1 ATPase)
- CDC20 (cell division cycle 20)
- CEP76 (centrosomal protein 76)
- P2RY13 (purinergic receptor P2Y13)
- CPD (carboxypeptidase D)
- GNG5 (G protein subunit gamma 5)
- C5 (complement C5)
- ADH5 (alcohol dehydrogenase 5 (class III), chi polypeptide)
- DCAF11 (DDB1 and CUL4 associated factor 11)
- CEP68 (centrosomal protein 68)
- NPBWR2 (neuropeptides B and W receptor 2)
- CTSL (cathepsin L)
- IL22RA1 (interleukin 22 receptor subunit alpha 1)
- MAPK1IP1L (mitogen-activated protein kinase 1 interacting protein 1 like)
- DBI (diazepam binding inhibitor, acyl-CoA binding protein)
- NFKBIB (NFKB inhibitor beta)
- DSG2 (desmoglein 2)
- KDM4A (lysine demethylase 4A)
- SFRP1 (secreted frizzled related protein 1)
- COPS8 (COP9 signalosome subunit 8)
- TRIM13 (tripartite motif containing 13)
- MIA2 (MIA SH3 domain ER export factor 2)
- GMNN (geminin DNA replication inhibitor)
- CXCR5 (C-X-C motif chemokine receptor 5)
- TANC2 (tetratricopeptide repeat, ankyrin repeat and coiled-coil containing 2)
- TNFRSF11B (TNF receptor superfamily member 11b)
- FOXM1 (forkhead box M1)
- TBC1D1 (TBC1 domain family member 1)
- PCBD1 (pterin-4 alpha-carbinolamine dehydratase 1)
- USP15 (ubiquitin specific peptidase 15)
- MARS1 (methionyl-tRNA synthetase 1)
- NAXD (NAD(P)HX dehydratase)
- CA14 (carbonic anhydrase 14)
- CACNB2 (calcium voltage-gated channel auxiliary subunit beta 2)
- CLCNKB (chloride voltage-gated channel Kb)
- IGHM (immunoglobulin heavy constant mu)
- ING1 (inhibitor of growth family member 1)
- CLCN7 (Cl-/H+ antiporter 7)
- SHTN1 (shootin 1)
- RTN3 (reticulon 3)
- BEX4 (brain expressed X-linked 4)
- OR10J1 (olfactory receptor family 10 subfamily J member 1)
- INF2 (inverted formin 2)
- SMC1A (structural maintenance of chromosomes 1A)
- PHKA1 (phosphorylase kinase regulatory subunit alpha 1)
- PROS1 (protein S)
- CBFA2T2 (CBFA2/RUNX1 partner transcriptional co-repressor 2)
- IFT122 (intraflagellar transport 122)
- ABL1 (ABL proto-oncogene 1, non-receptor tyrosine kinase)
- PMP22 (peripheral myelin protein 22)
- CLPX (caseinolytic mitochondrial matrix peptidase chaperone subunit X)
- TBC1D9B (TBC1 domain family member 9B)
- CDHR1 (cadherin related family member 1)
- BRD3OS (BRD3 opposite strand)
- FSD1 (fibronectin type III and SPRY domain containing 1)
- MOG (myelin oligodendrocyte glycoprotein)
- NOTCH1 (notch receptor 1)
- CHAC1 (ChaC glutathione specific gamma-glutamylcyclotransferase 1)
- RELB (RELB proto-oncogene, NF-kB subunit)
- CCDC144A (coiled-coil domain containing 144A)
- ENSA (endosulfine alpha)
- ADCY9 (adenylate cyclase 9)
- GTPBP8 (GTP binding protein 8)
- BATF (basic leucine zipper ATF-like transcription factor)
- PLS1 (plastin 1)
- HUS1 (HUS1 checkpoint clamp component)
- EPS8 (EGFR pathway substrate 8, signaling adaptor)
- GHR (growth hormone receptor)
- CDH3 (cadherin 3)

Down-regulated or lower (26):
- ABHD5 (abhydrolase domain containing 5, lysophosphatidic acid acyltransferase)
- ABLIM1 (actin binding LIM protein 1)
- ADCK2 (aarF domain containing kinase 2)
- ADCY2 (adenylate cyclase 2)
- ARHGAP25 (Rho GTPase activating protein 25)
- ASMT (acetylserotonin O-methyltransferase)
- AURKA (aurora kinase A)
- BABAM2 (BRISC and BRCA1 A complex member 2)
- BTC (betacellulin)
- CACNB1 (calcium voltage-gated channel auxiliary subunit beta 1)
- CALML4 (calmodulin like 4)
- CCNF (cyclin F)
- CD68 (CD68 molecule)
- CEP85 (centrosomal protein 85)
- CHI3L1 (chitinase 3 like 1)
- CIB2 (calcium and integrin binding family member 2)
- CYLD (CYLD lysine 63 deubiquitinase)
- DOT1L (DOT1 like histone lysine methyltransferase)
- DSC3 (desmocollin 3)
- EPB41L2 (erythrocyte membrane protein band 4.1 like 2)
- ESS2 (ess-2 spliceosome associated protein)
- FAM215A (family with sequence similarity 215 member A)
- GGTLC2 (gamma-glutamyltransferase light chain 2)
- HCG4B (HLA complex group 4B)
- KLHL21 (kelch like family member 21)
- LIPA (lipase A, lysosomal acid type)

Gene list: CPC006 HT29 24H-fluspirilen-4.21
